Organism: Homo sapiens
Source: Enrichr library Old CMAP
Set type: genes differentially expressed after treatment with a drug or compound
Resource: http://www.broadinstitute.org/cmap/

Up-regulated or higher (100):
- DTNB (dystrobrevin beta)
- ADCY9 (adenylate cyclase 9)
- RAB11B (RAB11B, member RAS oncogene family)
- CHRNB1 (cholinergic receptor nicotinic beta 1 subunit)
- TRIM2 (tripartite motif containing 2)
- REST (RE1 silencing transcription factor)
- SRF (serum response factor)
- VPS9D1 (VPS9 domain containing 1)
- RASGRP2 (RAS guanyl releasing protein 2)
- RUFY3 (RUN and FYVE domain containing 3)
- DCAF4 (DDB1 and CUL4 associated factor 4)
- LOC100289563
- KIF1C (kinesin family member 1C)
- BIN1 (bridging integrator 1)
- GFPT2 (glutamine--fructose-6-phosphate transaminase 2)
- MAPK8IP3 (mitogen-activated protein kinase 8 interacting protein 3)
- SNAPC2 (small nuclear RNA activating complex polypeptide 2)
- H4C1 (H4 clustered histone 1)
- STK24 (serine/threonine kinase 24)
- ELK1 (ETS transcription factor ELK1)
- RNF126P1 (ring finger protein 126 pseudogene 1)
- TBCD (tubulin folding cofactor D)
- PLS3 (plastin 3)
- GJA8 (gap junction protein alpha 8)
- SLC67A1-AS (SLC67A1 antisense RNA)
- PCDH11X (protocadherin 11 X-linked)
- GJA4 (gap junction protein alpha 4)
- UPK2 (uroplakin 2)
- ACTN2 (actinin alpha 2)
- LRRN3 (leucine rich repeat neuronal 3)
- IL6ST (interleukin 6 cytokine family signal transducer)
- C19orf73 (chromosome 19 open reading frame 73)
- NTSR1 (neurotensin receptor 1)
- NBR2 (neighbor of BRCA1 lncRNA 2)
- IMPG2 (interphotoreceptor matrix proteoglycan 2)
- MYO7B (myosin VIIB)
- LSM4 (LSM4 homolog, U6 small nuclear RNA and mRNA degradation associated)
- RPGRIP1L (RPGRIP1 like)
- TBL1Y (transducin beta like 1 Y-linked)
- AQP4 (aquaporin 4)
- BAIAP3 (BAI1 associated protein 3)
- PDX1 (pancreatic and duodenal homeobox 1)
- H2BC15 (H2B clustered histone 15)
- FAM107A (family with sequence similarity 107 member A)
- SAP30L-AS1 (SAP30L and GALNT10 antisense RNA 1)
- NCLN (nicalin)
- PODNL1 (podocan like 1)
- CARD10 (caspase recruitment domain family member 10)
- SLC12A8 (solute carrier family 12 member 8)
- CLCN4 (Cl-/H+ antiporter 4)
- KPLCE (KPRP N-terminal and LCE C-terminal like protein)
- SAMD4A (sterile alpha motif domain containing 4A)
- EIF1AY (eukaryotic translation initiation factor 1A Y-linked)
- VPS50 (VPS50 subunit of EARP/GARPII complex)
- PLAT (plasminogen activator, tissue type)
- MAP3K12 (mitogen-activated protein kinase kinase kinase 12)
- EFNA4 (ephrin A4)
- SLC17A7 (solute carrier family 17 member 7)
- NAG18
- KL (klotho)
- AMH (anti-Mullerian hormone)
- RGS5 (regulator of G protein signaling 5)
- WNT16 (Wnt family member 16)
- SLC35E2A (solute carrier family 35 member E2A (pseudogene))
- RBPMS (RNA binding protein, mRNA processing factor)
- EFR3B (EFR3 homolog B)
- ZNF646 (zinc finger protein 646)
- OR3A3 (olfactory receptor family 3 subfamily A member 3)
- GLP1R (glucagon like peptide 1 receptor)
- GP6 (glycoprotein VI platelet)
- MGC5566
- MYO10 (myosin X)
- PLCH1 (phospholipase C eta 1)
- BARX1 (BARX homeobox 1)
- LILRB3 (leukocyte immunoglobulin like receptor B3)
- BLTP1 (bridge-like lipid transfer protein family member 1)
- MBNL2 (muscleblind like splicing regulator 2)
- RBFOX1 (RNA binding fox-1 homolog 1)
- HTR1E (5-hydroxytryptamine receptor 1E)
- CFAP45 (cilia and flagella associated protein 45)
- HSD17B1 (hydroxysteroid 17-beta dehydrogenase 1)
- PPFIA3 (PPFI scaffold protein A3)
- BTRC (beta-transducin repeat containing E3 ubiquitin protein ligase)
- USP12 (ubiquitin specific peptidase 12)
- KCNH1 (potassium voltage-gated channel subfamily H member 1)
- LOC729164
- NR6A1 (nuclear receptor subfamily 6 group A member 1)
- HCFC1 (host cell factor C1)
- F11R (F11 receptor)
- PCDHGA8 (protocadherin gamma subfamily A, 8)
- LHX2 (LIM homeobox 2)
- SNAPC5 (small nuclear RNA activating complex polypeptide 5)
- VPS45 (vacuolar protein sorting 45 homolog)
- NFAT5 (nuclear factor of activated T cells 5)
- NFIC (nuclear factor I C)
- CAMK4 (calcium/calmodulin dependent protein kinase IV)
- BMP1 (bone morphogenetic protein 1)
- LIMK1 (LIM domain kinase 1)
- PRB1 (proline rich protein BstNI subfamily 1)
- SLC7A1 (solute carrier family 7 member 1)

Down-regulated or lower (100):
DEPDC5, SGPP1, ENAH, RHBDF2, AHR, GIMAP5, ADAMTS5, CLPB, GSDMD, PGAP3, BBOF1, ACP3, RNF122, PLCD1, CHML, ICAM5, IREB2, SENP7, ARMC6, P2RY6, TUBA4B, TMA16, TPST1, G0S2, ZNF322P1,
PITX2, PDE6H, ZNF665, TIAM2, COQ6, HOXA5, ARHGEF3, SPATA2L, GNA13, CRY2, HROB, SYCP2, GK3, SLC50A1, ZNF675, TOM1, KLRG1, ZNF225, BTBD8, DNMT3B, DYNC2H1, MBD5, CSF1R, TRAPPC11, POM121L2,
GRIP2, TMEM209, CFP, C21orf91, CYP20A1, GIT1, PIM1, ZC3H12A, RPL23AP32, EFNA3, CLCF1, SIRAL2, ABHD17B, IGF2BP2, PORCN, PRSS53, CD82, PADI2, TMEM184B, PNOC, CEP97, SYNC, IL22, LOC100288387, FLT4,
MLPH, PIK3R5, CNNM1, SCAMP5, COQ3, NSUN6, A1CF, HIVEP3, KPTN, SGMS1, ASPSCR1, CTSO, NECAB3, NOL10, B3GNT2, UPP1, GNG7, UAP1L1, DPEP2, CBL, TRAPPC14, TAOK1, CEP70, APOBEC3C, PYGB

Gene list: cefaclor-2483
